Multiforme Consistent Hes3 Interference GSE120647 4
Homo sapiens, Enrichr library RNAseq Automatic GEO Signatures Human

Study: GSE120647
Set type: genes differentially expressed between conditions of a GEO RNA-seq study

Up-regulated or higher (250):
ABCC1, ABL1, AC026348.1, AC108938.5, ADAMTS10, ADAMTS7, ADCY5, ADGRL1, ADM2, ANKRD11, AOC3, APC2, APOLD1, ARHGDIG, ARHGEF7, ARL10, ARRDC4, ASNS, ASPHD2, ATP7A, ATXN1, AXL, BTG2, C2orf72, CA11,
CA9, CABIN1, CACNA1G, CALCOCO1, CARS1, CASKIN1, CASP7, CBS, CCDC154, CCDC57, CDK19, CELSR3, CFAP96, CH17-258A22.4, CHST14, CHST15, CIART, CLIP3, CLMN, CNOT12, CRB1, CUX1, CXCR4, CYRIA, DCBLD2,
DENND11, DENND2A, DENND3, DENND5A, DLG4, DNAJB2, DNAJC6, DNHD1, DPY19L2, DPYSL4, DST, DUSP3, DUSP8, DYRK1B, EBF4, ECE1, EHD2, ELK4, ENO2, ENO3, FAM219A, FAM231D, FAM53B, FBXL19, FBXO41,
FER1L4, FLNB, FMNL2, FN3K, FOXP4, FTCD, G3BP2, GALNS, GANAB, GATD3, GBE1, GFPT2, GOLGA2, GOLGA2P7, GOLGA6L9, GOLGB1, GPATCH2L, GPR173, GPT2, GRB10, GSDMB, GYS1, HELZ, HIVEP2, HK1,
HK2, HLA-E, HSD17B14, HSF4, HYPK, IGF1R, IGFBP2, IGFBP5, IGSF3, INSIG2, JDP2, JMY, KBTBD11, KCNE4, KCTD16, KDM2B, KDM4A, KDM4B, KDM5B, KDM6B, KHNYN, KLF9, KLHDC10, KMT2C, LCNL1,
LPCAT1, LRP1, MAFB, MAP1B, MAPT, MARK4, MAST1, MATCAP1, MCHR1, MED11, MESD, MKNK2, MLLT3, MPI, MRTFA, MXD4, MYO1E, NCALD, NDRG1, NFE2L1, NHSL1, NIM1K, NLGN2, NOL3, NOTCH3,
NPIPB6, NUPR1, NXPH4, P4HA1, PCDH1, PCK2, PCNX2, PCSK1N, PDE8A, PDIA2, PDK1, PFKFB4, PFKL, PGPEP1, PHF3, PIANP, PKD1, PKD1P6, PLOD2, PLXNB3, PNCK, POFUT2, PPAN-P2RY11, PRPH, PRSS35,
PTPRF, RAB39B, RASA4, RASD2, RBPJ, RCOR2, RHBDL1, RIMKLA, RNF150, RNF24, RNMT, RP11-231C14.4, SARS1, SEPTIN3, SETD5, SETD7, SGSM2, SLC1A4, SLC25A29, SLC35E1, SLC38A1, SLC3A2, SLC6A8, SLC7A1, SLC7A5,
SMAD9, SPAG4, SPIRE1, SSBP3, SSTR3, STUM, SYNE3, SYNGAP1, SYNGR3, SYT11, SYT17, TBC1D9, TBC1D9B, TCF3, TCP11L2, TENT5A, TFRC, TLE5, TMEM45A, TNIK, TNIP1, TRAF3, TRIM2, TRIM73, TRIOBP,
TSKU, TTBK1, TUBB4A, TUFT1, UBE2O, UBE2Q2P2, UBE3A, UBR5, VEGFA, VGLL4, VLDLR, VOPP1, YPEL1, ZBTB4, ZDBF2, ZKSCAN1, ZNF160, ZNF23, ZNF395, ZNF426, ZNF470, ZNF616, ZNF629, ZNF84, ZW10

Down-regulated or lower (250):
POLE BEX3 TRIAP1 MT-ND4 FIRRM SMPDL3A TUBB4B TENT5B FANCL SUV39H1 RECQL SMIM14 BMX CCNE2 DSCC1 BLM NUP107 COA6 MTMR12 KDR PCNA FAM89A MPHOSPH6 TOR1AIP2 CERK
FDX1 SNAP23 TACC1 CDC25A KNTC1 KLHL2 RHOJ EOGT PCLAF STRA13 HMBS UBTF RFC5 HMGB1 SAXO6 E2F2 NUP155 DUT BRIP1 VRK1 LSM1 CASP2 RASSF5 EPHA2 MCM2
TMEM109 NXT2 HAUS1 CCNYL1 WDR62 SPAG5 SNRNP27 DCUN1D1 MCM7 BMP2K TEDC1 TCF19 DEPDC1B TMEM167A MCM4 POLE3 ZNF367 FGFR2 LITAF TUBA1B CYREN EXOSC9 SEC61B AMMECR1 MT-CO3
KLHDC8A VPS36 PKMYT1 LIN28B SACM1L TNFRSF19 DTL RRP15 TBCCD1 ABHD11 RAD23A BRCA1 ARL6IP6 ENOX2 WSB2 BTG3 CENPH UHRF1 LMNB1 MELK NUDT4 SKA2 PRRX1 MCM5 CSTF2
MT-CYB WDR76 STRIP2 PAQR4 MYCBP TOR1AIP1 CD46 KCTD10 KIF4A GTSE1 BEND3 RUMY1 SPRY4 CCDC121 SETX RBMS1 EXOSC6 TRUB1 CHDH RFC2 SNRPD1 C1D LRRC57 RSRC1 LMNB2
SPC24 RFC4 ZMAT3 SLC15A2 DNMT1 NUP35 PHLPP2 HMGB3 PODXL MRPS14 RRM1 SMTN MT-ND4L UBE2D1 MCM9 COA3 CENPM GINS1 TGFBR2 LIN52 CHAF1B MT-CO1 ARHGAP11A BCAR3 AMOTL2
SPRYD3 SMARCD1 COQ5 CCNA2 DSN1 TAF5L SMC4 TMA16 FAM149B1 MMS22L KCNF1 CHAC2 PRMT3 GEN1 POLQ SMIM13 TRIM24 TBXA2R NUDT15 BAZ1B CENPK MCM6 GGCT NACC1 GUCY1B1
TUBG1 TMEM181 RAD51AP1 PIK3CB ELAVL1 MTCL2 NDP LRRC58 TIPIN TMEM168 LRRC8B HIGD1A CDK2 VPS50 MYORG C2orf69 ESCO2 C18orf54 SPIN4 MAD2L1 MPHOSPH9 C2CD5 BRIX1 OIP5 TMEM268
FEN1 GNG2 CDC20 CLSPN GNG12 TMEM245 MT-CO2 E2F1 ARPC5L CKAP2L RAD51 E2F6 DHFR INIP PHAX ASF1B BMAL2 ACYP1 ATAD2 RFC3 POLE2 FN3KRP TLCD1 RUFY2 LIFR
ARHGEF26 PLCE1 CENPQ RAMAC RFWD3 SOCS5 DTD2 DLGAP5 GSR ARPC1A ABHD3 FAABTP NOC3L CHAF1A LEPROTL1 SLC1A3 COMMD2 DNAJC9 PSMB5 ANLN E2F8 RPA3 PHTF2 HNRNPAB LRRTM2
